Set: Genes With A Decrease Of SUZ12 Binding In Their Promoter Regions In Corpus Callosum Of BN Vs BACHD Mice PMID31015293
Species: Mus musculus
Database: Enrichr library HDSigDB Mouse 2021
Study: PMID:31015293
Set type: gene signatures collected for Huntington's disease research
Resource: https://www.hdinhd.org/

Genes (1039):
Aatk, Abat, Abcb5, Abcc1, Abcc12, Abcg5, Abcg8, Abhd12, Abl1, Ablim1, Acbd7, Acox2, Acox3, Acsm1, Acsm5, Actg2, Actr10, Actrt2, Adad2, Adam12, Adam23, Adamts12, Adap1, Adcy6, Adgra1,
Adgrb1, Adgrg5, Afap1, Afg1l, Aftph, Agbl2, Agfg2, Agtpbp1, Aifm2, Ak5, Akirin1, Alcam, Aldh1a3, Aldh1l1, Aldh1l2, Aldh3b1, Alg6, Alg9, Alox5ap, Ambp, Amdhd1, Ampd1, Anapc1, Ank1, Ank2,
Ank3, Ankdd1b, Ankfn1, Ankfy1, Ankrd34b, Ankrd44, Ano1, Ano2, Anpep, Antxr1, Anxa2, Apba2, App, Arhgap1, Arhgap27, Arhgap28, Arhgap40, Arhgef10, Arhgef10l, Arhgef15, Arl9, Asah2, Atf3, Atg2a, Atg7,
Atoh7, Atp13a2, Atp8b2, Atp9a, Atpsckmt, Auh, Axl, B3galt5, B3glct, Baiap2l2, Bbs9, Bcar3, Bcas1, Bcat1, Bckdhb, Bcl3, Bcl6, Bco1, Bdh1, Bdh2, Begain, Best1, Bmp5, Bmpr2, Bnip2,
Bnip5, Bok, Borcs7, Brd3, Bri3, Bri3bp, Btbd16, Btbd3, C2, C2cd4c, C3, C8a, Cacna2d2, Cacna2d4, Cacng4, Camk1, Camk2b, Camkk2, Camsap3, Camta1, Capn3, Capn5, Capn9, Capstert, Card11,
Card14, Carmil1, Cars2, Catsper4, Cbln4, Cbs, Ccdc141, Ccdc170, Ccdc38, Ccdc40, Ccdc57, Ccdc88a, Ccl1, Ccl11, Ccl24, Ccnb1, Ccr9, Ccser2, Cct2, Cct5, Cct8, Cd177, Cd19, Cd22, Cd27,
Cd300ld4, Cd300lf, Cd69, Cdc14a, Cdc23, Cdc42ep4, Cdc42se2, Cdcp1, Cdh13, Cdh22, Cdh23, Cdh4, Cdhr5, Cdk15, Cdk19, Cdk20, Cdr2l, Cebpe, Celf5, Celsr3, Cers5, Cfap44, Cfap52, Chd5, Chn1,
Chrna4, Chst4, Cib3, Cimap1d, Cimip4, Cldn1, Cldn10, Cldn17, Clint1, Clptm1l, Clstn1, Clvs1, Cmtm3, Cnga3, Cnksr1, Cntnap4, Cobl, Cog7, Col13a1, Col15a1, Col18a1, Col26a1, Col4a1, Colq, Commd1,
Coq10a, Coq5, Coro2b, Cotl1, Cpne5, Cpxm2, Cracdl, Cracr2a, Crispld2, Crtc1, Cryba2, Crybg3, Cryge, Cryz, Csmd2, Cspp1, Ctnna3, Ctps2, Ctsw, Cul2, Cux2, Cx3cr1, Cxcr1, Cyp11b2, Cyp24a1,
Cyp4b1, Daam2, Dao, Dapl1, Dbh, Dcst1, Ddc, Def6, Def8, Denr, Dffa, Dhrs11, Dhtkd1, Dhx34, Dhx37, Diras2, Disc1, Dlec1, Dmbx1, Dmrt1, Dnah9, Dnai2, Dnajb14, Dnajc11, Dnajc12,
Dner, Dnm3, Dock2, Dpy19l3, Dpysl4, Draxin, Drc1, Drd3, Drp2, Dtd1, Dus2, Eef1akmt3, Efcab6, Efemp2, Efna2, Eftud2, Elmo1, Elovl3, Emcn, Emilin2, Eml1, Eng, Enox1, Enpp7, Epg5,
Epha3, Ephb2, Epo, Erbb2, Erc2, Ereg, Erg, Erg28, Ergic1, Ergic2, Erich3, Ern2, Ero1b, Esr1, Esr2, Ethe1, Ets2, Evc2, Exoc3l2, Eya2, Faah, Fam110d, Fam149a, Fam181a, Fam184a,
Fam186a, Fam221a, Fam240a, Fam241b, Fam81a, Fat4, Fbf1, Fbh1, Fblim1, Fbxl2, Fcgbpl1, Fer1l6, Fes, Fev, Fgd2, Fgd5, Fgfr4, Fhad1, Fkbp1b, Fkbp5, Flacc1, Fmn1, Fnbp1, Fndc5, Focad,
Foxn1, Frem2, Frmd4a, Fscn1, Fsd2, Fut4, Fut9, Fxyd1, Fxyd5, Fxyd6, Fxyd7, Fzd1, Gaa, Gabrr2, Galnt6, Garem2, Gas7, Gca, Gdf2, Gfra3, Ggt1, Ggta1, Gip, Gjb4, Gjb5,
Gle1, Glp1r, Gls2, Glt1d1, Glyat, Gm5414, Gmfg, Gmnc, Gna15, Gnas, Gnb2, Gnb5, Gng7, Gpa33, Gpr20, Gpr25, Gprin1, Gramd1a, Grb7, Gria1, Grin1, Grip1, Grk3, Grm1, Grm4,
Grp, Gstt1, Gtf2ird2, Gucy1b1, Habp2, Hapln3, Hbs1l, Hcar1, Hcn3, Hcst, Hebp1, Hhat, Hibadh, Hibch, Hip1, Hipk3, Hivep3, Hk1, Hmcn2, Hnf1a, Hnf1b, Hnf4a, Hoxb1, Hoxb6, Hoxb7,
Hoxd4, Hpf1, Hs1bp3, Hs3st2, Hs6st1, Hsd17b6, Hspb8, Htr2c, Htr6, Hydin, Ido2, Iffo2, Ift140, Ift172, Igf1r, Igf2, Igf2bp2, Igf2bp3, Ighg1, Ikzf2, Il13, Il15ra, Il17c, Il17ra, Il20,
Il22, Il2ra, Il34, Il4, Ina, Ino80c, Inpp5k, Insc, Insr, Insyn2b, Invs, Ip6k3, Iqcf1, Iqcf5, Iqgap1, Irf7, Islr2, Itga3, Itga4, Itga9, Itgam, Itgb3, Itgb6, Itln1, Itpr2,
Itprid1, Jakmip1, Jaml, Jazf1, Kalrn, Kank2, Kbtbd12, Kbtbd7, Kcnab2, Kcng1, Kcnh1, Kcnk2, Kcnk9, Kcnn4, Kcns2, Kctd13, Kctd3, Kdm4b, Kdm7a, Kif1a, Kir3dl1, Kirrel2, Klhdc8a, Klhl40, Klk10,
Klk13, Klk5, Kmo, Krt19, Krt2, Krt24, Krt35, Krt5, Krt7, Krt72, Krt79, Krtap5-25, Krtdap, Lama4, Lamp5, Laptm5, Lbp, Ldlr, Ldlrad1, Ldlrad3, Lefty1, Lefty2, Lemd3, Lenep, Lhfpl2,
Lhx6, Lix1l, Lman1, Lmna, Lonrf2, Lpcat1, Lpcat2, Lpo, Lratd2, Lrfn3, Lrit3, Lrp1, Lrp2bp, Lrpprc, Lrrc30, Lrrc36, Lrrc58, Lrrc74b, Lrrc8c, Lrrfip2, Lrtm1, Lsp1, Lta, Ltb4r2, Ltbr,
Ltf, Mad2l2, Mak, Man1c1, Mas1, Mast1, Mbd2, Mcf2l, Mdga1, Meaf6, Megf6, Mepe, Met, Mettl1, Mettl8, Mfap2, Mfge8, Mgat5b, Mia2, Mia3, Mib1, Mical3, Micall1, Miga1, Miox,
Mir1199, Mir138-1, Mir491, Mir493, Mir598, Mir802, Mir99a, Misp3, Mlip, Mlph, Mmab, Mme, Mmel1, Mmp2, Mmp9, Morc1, Mpnd, Mpp2, Mpped1, Mrgprd, Mrgprg, Mroh1, Mroh7, Mrpl58, Mrps12,
Mrtfa, Mrtfb, Ms4a10, Msc, Mta3, Muc2, Muc3a, Muc6, Mvk, Mybpc1, Myo10, Myo18b, Myo1b, Myo1h, Myom2, Myom3, Myrip, N4bp3, Naa60, Naaa, Naaladl2, Nae1, Ncf4, Ndfip2, Ndrg4,
Ndst1, Ndufa10, Ndufaf6, Necab2, Neil3, Nes, Nfasc, Nfix, Nfrkb, Ngef, Ngfr, Nhej1, Nkain4, Nmnat2, Noc3l, Nol4l, Nomo1, Nos1, Notch4, Nploc4, Nptx1, Nqo1, Nr3c2, Nr5a2, Nrxn1,
Nt5c2, Ntrk2, Ntrk3, Nudcd3, Nupr1, Nwd1, Oas2, Oas3, Obscn, Ocm, Oit3, Onecut3, Optn, Osbpl10, Osbpl5, Osm, Osmr, Otog, Otop1, Otop2, Oxtr, P2rx4, P2rx6, P2rx7, Pabpc1l,
Pabpn1l, Paip1, Palm3, Pard3, Pard6b, Parvg, Pax5, Pbx4, Pcdhga8, Pcnx2, Pde10a, Pde2a, Pde4d, Pde6h, Pde8b, Pde9a, Pdzrn3, Pecam1, Peg3, Peli1, Pex14, Pex5l, Pfdn4, Pfkfb3, Pfkfb4,
Pfkp, Phc2, Phf24, Pi4ka, Pid1, Pik3r6, Pip5kl1, Piwil4, Pkn1, Plcb4, Plcd4, Plch2, Pld3, Plekhg1, Plekhh1, Plekhs1, Plk5, Plod1, Pmp22, Pnpla7, Polr2b, Pomp, Pon1, Por, Pou2f2,
Pou6f1, Pou6f2, Ppef2, Ppp1r14c, Ppp1r3c, Ppp1r3g, Ppp1r42, Ppp2r5a, Ppp5c, Prap1, Prcd, Prdm16, Prelp, Prex1, Prg4, Prickle2, Prkag2, Prkar2a, Prkd1, Prlhr, Prr29, Prss51, Prss55, Ptafr, Ptges2,
Ptgr2, Pth, Ptpa, Ptpmt1, Ptpn14, Ptprd, Ptpre, Ptprn, Pwwp3b, Rab12, Rab30, Rab3il1, Rab44, Rab4a, Rab5if, Rabgef1, Rad54l, Ralgds, Ramp3, Rapgef2, Rapsn, Rasa2, Rasd2, Rasgef1c, Rassf8,
Rbfox3, Rbm14, Rbm47, Rbms3, Rbpms, Rcor3, Rcvrn, Rd3, Reep1, Retn, Rgr, Rgs6, Rhcg, Rhobtb1, Rhou, Ripor3, Rlbp1, Rmc1, Rpa2, Rpap3, Rpp38, Rprd1b, Rptor, Rsph9, Rtcb,
Runx1, Ryr1, Ryr2, S100z, S1pr2, S1pr3, Sack1b, Sacs, Samd3, Sars2, Sbk2, Sbk3, Sbsn, Sc5d, Scamp1, Scap, Scml4, Scn11a, Scn1a, Sdsl, Sec14l2, Sec23a, Selenon, Sema4a, Sema4d,
Senp5, Septin9, Serpina6, Sez6l2, Sftpb, Sgce, Sgk1, Sgsm1, Sh2d3c, Sh3bgr, Sh3d19, Shc2, Shcbp1, Shisal2a, Shkbp1, Shld1, Sigirr, Sipa1l3, Sirt1, Slc10a1, Slc10a4, Slc11a1, Slc15a5, Slc16a9, Slc22a1,
Slc22a8, Slc23a1, Slc25a30, Slc26a3, Slc26a5, Slc30a10, Slc35a1, Slc36a1, Slc36a3, Slc39a14, Slc39a3, Slc43a1, Slc44a5, Slc45a4, Slc4a8, Slc51a, Slc5a10, Slc60a1, Slc6a12, Slc6a13, Slc6a16, Slc6a19, Slc8b1, Slco2a1, Slco3a1,
Slco5a1, Smim41, Smox, Smurf1, Snhg15, Snx31, Snx9, Sorcs2, Sox14, Sp100, Sp6, Sp7, Spaca3, Spacdr, Spata19, Spink2, Spr, Spred1, Sptbn1, Srek1, Sri, Srl, Srrm3, Ssbp2, St3gal3,
St3gal6, St6galnac1, St8sia2, St8sia5, Stab2, Stap2, Stat5b, Stat6, Stau2, Stim1, Stmnd1, Stx7, Sugp2, Sult2b1, Sult4a1, Sult6b1, Sun1, Sun2, Susd1, Svil, Svop, Swsap1, Syk, Syne2, Synj2,
Tacc1, Tacc2, Taco1, Tango2, Tatdn3, Tbc1d30, Tcf23, Tcf7l1, Tcim, Tdrkh, Tdrp, Tenm4, Tfam, Tfeb, Tfec, Tg, Tgfa, Tgfb2, Tgfbi, Tgm2, Tgm4, Thbs1, Timp2, Tll1, Tmc6,
Tmc7, Tmem106b, Tmem115, Tmem116, Tmem120b, Tmem125, Tmem135, Tmem143, Tmem144, Tmem154, Tmem160, Tmem174, Tmem182, Tmem219, Tmem235, Tmem44, Tmem52, Tmem63a, Tmprss6, Tnf, Tnfrsf19, Tnip3, Tnks, Tnni3k, Tnnt3,
Tns1, Tns4, Togaram2, Tomm7, Tor2a, Tpcn2, Tpd52, Tpst1, Tpx2, Traf5, Trak1, Trav15-1-dv6-1, Trem1, Trim62, Trmt10b, Trmt44, Trnp1, Trpm1, Trpv4, Tspan10, Tspan18, Tspan32, Tspan5, Tspoap1, Ttc13,
Ttc17, Ttc39a, Ttll11, Ttll2, Ttll7, Tub, Tuba1b, Tuba8, Tubal3, Tubg1, Tubgcp3, Tulp4, Txndc11, Tyrobp, Ube2j1, Ube2r2, Ubl4b, Ubr3, Ulk4, Umps, Unc13b, Unc93b1, Uox, Upk2, Upp2,
Ush1c, Ush2a, Usp10, Usp18, Usp29, Usp30, Vat1l, Vav1, Vav2, Vdr, Vill, Vps35l, Vps37b, Vps37d, Vwa3a, Vwa3b, Wfdc1, Wfdc11, Wfdc9, Whamm, Wipf3, Wnt10a, Wnt8a, Wsb2, Wscd2,
Xrcc2, Zan, Zbtb46, Zbtb8b, Zc3h7a, Zdhhc19, Zdhhc21, Zdhhc4, Zfand3, Zfc3h1, Zfyve9, Zg16, Zmat4, Zmynd12
